Gene list: CPC014 HA1E 6H-BRD-K69852452-10.0
Species: Homo sapiens
Database: Enrichr library LINCS L1000 Chem Pert
Set type: genes differentially expressed after treatment with a drug or compound
Resource: https://clue.io/

Up-regulated or higher (42):
- AMZ2 (archaelysin family metallopeptidase 2)
- GRID2 (glutamate ionotropic receptor delta type subunit 2)
- CD4 (CD4 molecule)
- EIF4B (eukaryotic translation initiation factor 4B)
- CCDC22 (CCC complex scaffolding subunit CCDC22)
- BTF3P11 (basic transcription factor 3 pseudogene 11)
- ECD (ecdysoneless cell cycle regulator)
- DNTTIP2 (deoxynucleotidyltransferase terminal interacting protein 2)
- PODNL1 (podocan like 1)
- KIF5C (kinesin family member 5C)
- DDX60 (DExD/H-box helicase 60)
- DVL1 (dishevelled segment polarity protein 1)
- SYK (spleen associated tyrosine kinase)
- DAZAP2 (DAZ associated protein 2)
- PTBP2 (polypyrimidine tract binding protein 2)
- EDA (ectodysplasin A)
- OGG1 (8-oxoguanine DNA glycosylase)
- ADH5 (alcohol dehydrogenase 5 (class III), chi polypeptide)
- MNAT1 (MNAT1 component of CDK activating kinase)
- ABCA1 (ATP binding cassette subfamily A member 1)
- DPT (dermatopontin)
- RHOV (ras homolog family member V)
- ASRGL1 (asparaginase and isoaspartyl peptidase 1)
- AFF1 (ALF transcription elongation factor 1)
- ELAVL1 (ELAV like RNA binding protein 1)
- CENPS (centromere protein S)
- PTK2B (protein tyrosine kinase 2 beta)
- SHC1 (SHC adaptor protein 1)
- ANO10 (anoctamin 10)
- B3GNT1
- CASP8 (caspase 8)
- DDX31 (DEAD-box helicase 31)
- AP2S1 (adaptor related protein complex 2 subunit sigma 1)
- HNRNPDL (heterogeneous nuclear ribonucleoprotein D like)
- WASHC3 (WASH complex subunit 3)
- BCLAF1 (BCL2 associated transcription factor 1)
- ARL6IP1 (ARL6 interacting reticulophagy regulator 1)
- DBH (dopamine beta-hydroxylase)
- UBE2C (ubiquitin conjugating enzyme E2 C)
- CRTC3 (CREB regulated transcription coactivator 3)
- ATP6V0C (ATPase H+ transporting V0 subunit c)
- CCR9 (C-C motif chemokine receptor 9)

Down-regulated or lower (59):
CD24, AIPL1, COPS7B, GM2A, SHB, AKAP13, ELP1, CACNA1I, ADCK2, GP2, MMP1, CACYBP, IMPDH1, DCP1A, DDX19A, XBP1, CALY, CALM1, CCDC40, HESX1, APIP, DRAM1, CDK7, NALF2, DCPS,
COPB2, PPWD1, ZNHIT6, ZSCAN18, GMNN, RADX, PRKCD, CLEC7A, FZD7, CREB1, REEP4, ZSCAN5A, OXA1L, CPOX, NOX1, CCDC33, MAPKAPK2, B4GALT1, ZSCAN2, WSB1, CPNE6, ZNF783, DAAM2, ABHD5, GTF2E2,
ZNHIT3, ZNF79, ZNHIT2, EIF5A, DKK3, NRCAM, AFM, API5, ZNF862
